# BE-70-CU78_0.01uM

Organism: Homo sapiens
Source: Harmonizome dataset NIBR DRUG-seq U2OS MoA Box Gene Expression Profiles
Set type: drug perturbation
Association: gene-drug perturbation associations by differential expression of gene following drug perturbation
Measurement: gene expression by RNA-seq

Dose=0.01uM, 8-(2,1,3-Benzoxadiazol-5-yl)-1,7-naphthyridin-6-amine, Phosphodiesterase IV Inhibitors;TNF-alpha Release Inhibitors targeting PDE2A (Novartis, 21360934)

Increased expression (31):
LGALS1, TIMP1, COX6B1, BLVRB, UBC, ELOB, MZT2B, GSTP1, LSM7, S100A6, S100A2, S100A9, COX5B, RPS15, RPS14, LAGE3, SCAND1, TBCB, ECI1, MRPL54, NDUFA11, MRPL13, C12orf57, NT5C, KRT18,
C19orf33, IMPDH2, VPS28, PFN1, PPDPF, RPL35

Decreased expression (10):
- GLYAT (glycine-N-acyltransferase)
- LRRC37B (leucine rich repeat containing 37B)
- TUBB6 (tubulin beta 6 class V)
- KTN1 (kinectin 1)
- STIL (STIL centriolar assembly protein)
- ADI1 (acireductone dioxygenase 1)
- SRSF9 (serine and arginine rich splicing factor 9)
- EPB41L3 (erythrocyte membrane protein band 4.1 like 3)
- UBE2E1 (ubiquitin conjugating enzyme E2 E1)
- DNAJB1 (DnaJ heat shock protein family (Hsp40) member B1)

Link: https://pubchem.ncbi.nlm.nih.gov/compound/21360934
